Organism: Homo sapiens
Source: Enrichr library Proteomics Drug Atlas 2023
Set type: proteins whose abundance changes after treatment with a compound
Resource: https://www.nature.com/articles/s41587-022-01539-0

Up-regulated or higher (143):
NSUN3, HSPA1L, LACTB, SYT1, GPC1, NXT2, ZNF28, EBAG9, PDE3B, MFGE8, LINGO1, TTN, SNRNP35, UCK1, NUDT14, PPCDC, CMC4, TIMP2, SMIM12, KLK6, SON, RIN3, RAB6D, ACE, SLC9A1,
SDC1, ZNF169, CBR1, CTDSPL2, PTPRK, ATXN7L3B, ZNF160, CGRRF1, RPL37, UBAP1, TCOF1, SEMA4C, ARHGEF3, MRPS11, ATG4A, RAET1G, HHEX, NKAPD1, NFE2L1, ANAPC11, RNF220, HMOX1, ERVMER34-1, PRKAB2, ANKRD39,
CKM, TBC1D22B, CAB39L, SDC4, UXT, CCPG1, SEMA4B, TCF19, MEF2A, SLC38A7, CBY1, NECTIN3, IFI30, HMGB1, RAD9A, DENND11, PPP1R15B, GLMP, CYP4F11, SURF2, STC2, INSR, BFAR, PIP4P2, RFXAP,
HMGN4, NME6, ZBTB38, SLC7A11, LRRC46, AZGP1, CRIM1, RPL17, CAMKK1, BTF3L4, UQCR10, ITFG1, BRWD1, CYP24A1, AXL, PACRGL, PCNX3, AREG, MPP2, EREG, BAIAP2, CNTLN, APOO, MET, HMGB2,
TMEM63A, LTBP3, RETREG2, ATXN1, MAP4K4, KITLG, DHRS3, CHORDC1, INPP5J, GLCCI1, FRMD6, RHBDF1, CDX2, CDPF1, ABLIM2, RBM48, SMOX, ABCB6, LCP1, SOX4, ENO1, TRIB3, ZBED2, SEMA7A, SAP30L,
PMS1, CAPZB, SH3BGRL2, NHSL1, VASN, NUBP1, DCAF5, NOP16, SNTB1, GLRX5, ICOSLG, TCTN3, CIRSR, CST6, SESN1, PYGM, YWHAQ, ID1

Down-regulated or lower (147):
- ABHD3 (abhydrolase domain containing 3, phospholipase)
- ACTR3B (actin related protein 3B)
- ADAM10 (ADAM metallopeptidase domain 10)
- ADAM9 (ADAM metallopeptidase domain 9)
- ADSS1 (adenylosuccinate synthase 1)
- AGAP1 (ArfGAP with GTPase domain, ankyrin repeat and PH domain 1)
- AKIRIN2 (akirin 2)
- ANKRD10 (ankyrin repeat domain 10)
- AP1S3 (adaptor related protein complex 1 subunit sigma 3)
- ARHGDIB (Rho GDP dissociation inhibitor beta)
- ARID5B (AT-rich interaction domain 5B)
- ARSK (arylsulfatase family member K)
- ASTE1 (asteroid structure-specific endonuclease 1)
- ATG4C (autophagy related 4C cysteine peptidase)
- B4GALNT1 (beta-1,4-N-acetyl-galactosaminyltransferase 1)
- BAZ2B (bromodomain adjacent to zinc finger domain 2B)
- BCLAF3 (BCLAF1 and THRAP3 family member 3)
- BLOC1S3 (biogenesis of lysosomal organelles complex 1 subunit 3)
- BLOC1S6 (biogenesis of lysosomal organelles complex 1 subunit 6)
- C2CD4C (C2 calcium dependent domain containing 4C)
- CASKIN1 (CASK interacting protein 1)
- CCAR2 (cell cycle and apoptosis regulator 2)
- CCDC32 (coiled-coil domain containing 32)
- CCNE1 (cyclin E1)
- CD82 (CD82 molecule)
- CDC25B (cell division cycle 25B)
- CDC42EP3 (CDC42 effector protein 3)
- CILP2 (cartilage intermediate layer protein 2)
- COMMD5 (COMM domain containing 5)
- CUL9 (cullin 9)
- DCLRE1B (DNA cross-link repair 1B)
- DHRSX (dehydrogenase/reductase X-linked)
- DNAH5 (dynein axonemal heavy chain 5)
- DNPH1 (2'-deoxynucleoside 5'-phosphate N-hydrolase 1)
- DPH6 (diphthamine biosynthesis 6)
- DPYSL2 (dihydropyrimidinase like 2)
- EIF4EBP2 (eukaryotic translation initiation factor 4E binding protein 2)
- EMC8 (ER membrane protein complex subunit 8)
- ENC1 (ectodermal-neural cortex 1)
- ENPP5 (ectonucleotide pyrophosphatase/phosphodiesterase family member 5)
- ENTR1 (endosome associated trafficking regulator 1)
- EVA1C (eva-1 homolog C)
- EVL (Enah/Vasp-like)
- F10 (coagulation factor X)
- FAM117A (family with sequence similarity 117 member A)
- FBXL8 (F-box and leucine rich repeat protein 8)
- FBXO34 (F-box protein 34)
- FKBP1A (FKBP prolyl isomerase 1A)
- FURIN (furin, paired basic amino acid cleaving enzyme)
- FZR1 (fizzy and cell division cycle 20 related 1)
- HECA (HECA ribonucleoprotein granule regulator)
- HPX (hemopexin)
- HSPA8 (heat shock protein family A (Hsp70) member 8)
- HTT (huntingtin)
- ITM2C (integral membrane protein 2C)
- KCNAB2 (potassium voltage-gated channel subfamily A regulatory beta subunit 2)
- KCTD21 (potassium channel tetramerization domain containing 21)
- KIAA0232 (KIAA0232)
- KLC3 (kinesin light chain 3)
- KLHDC10 (kelch domain containing 10)
- LARP6 (La ribonucleoprotein 6, translational regulator)
- LIMCH1 (LIM and calponin homology domains 1)
- MAGEA6 (MAGE family member A6)
- MAP2K5 (mitogen-activated protein kinase kinase 5)
- MARCKS (myristoylated alanine rich protein kinase C substrate)
- MBP (myelin basic protein)
- MCOLN1 (mucolipin TRP cation channel 1)
- MOCS1 (molybdenum cofactor synthesis 1)
- MSH5 (mutS homolog 5)
- MSMO1 (methylsterol monooxygenase 1)
- MSX2 (msh homeobox 2)
- MYO15B (myosin XVB)
- NAA80 (N-alpha-acetyltransferase 80, NatH catalytic subunit)
- NADK (NAD kinase)
- NAP1L1 (nucleosome assembly protein 1 like 1)
- NAT1 (N-acetyltransferase 1)
- NDUFAF6 (NADH:ubiquinone oxidoreductase complex assembly factor 6)
- NOLC1 (nucleolar and coiled-body phosphoprotein 1)
- NPHP1 (nephrocystin 1)
- NR4A2 (nuclear receptor subfamily 4 group A member 2)
- OTX1 (orthodenticle homeobox 1)
- OVCA2 (OVCA2 serine hydrolase domain containing)
- PALB2 (partner and localizer of BRCA2)
- PEMT (phosphatidylethanolamine N-methyltransferase)
- PEX2 (peroxisomal biogenesis factor 2)
- PHETA1 (PH domain containing endocytic trafficking adaptor 1)
- PLIN2 (perilipin 2)
- PRKAA2 (protein kinase AMP-activated catalytic subunit alpha 2)
- PSMB9 (proteasome 20S subunit beta 9)
- PTPRJ (protein tyrosine phosphatase receptor type J)
- QPCTL (glutaminyl-peptide cyclotransferase like)
- QTGAL (queuosine-tRNA galactosyltransferase)
- RAB11FIP4 (RAB11 family interacting protein 4)
- RNF139 (ring finger protein 139)
- ROGDI (rogdi atypical leucine zipper)
- RPGR (retinitis pigmentosa GTPase regulator)
- RTN2 (reticulon 2)
- SDR16C5 (short chain dehydrogenase/reductase family 16C member 5)
- SEL1L3 (SEL1L family member 3)
- SELENOI (selenoprotein I)
- SELENOT (selenoprotein T)
- SEMG1 (semenogelin 1)
- SEZ6L2 (seizure related 6 homolog like 2)
- SH3BP5L (SH3 binding domain protein 5 like)
- SH3YL1 (SH3 and SYLF domain containing 1)
- SHC4 (SHC adaptor protein 4)
- SIGIRR (single Ig and TIR domain containing)
- SLC38A12 (solute carrier family 38 member 12)
- SMPD1 (sphingomyelin phosphodiesterase 1)
- SNTA1 (syntrophin alpha 1)
- SPCS1 (signal peptidase complex subunit 1)
- SRD5A3 (steroid 5 alpha-reductase 3)
- STAB1 (stabilin 1)
- SYNPO (synaptopodin)
- SZT2 (SZT2 subunit of KICSTOR complex)
- TACSTD2 (tumor associated calcium signal transducer 2)
- TGFB1I1 (transforming growth factor beta 1 induced transcript 1)
- TM7SF2 (transmembrane 7 superfamily member 2)
- TMC6 (transmembrane channel like 6)
- TMCO6 (transmembrane and coiled-coil domains 6)
- TMEM14C (transmembrane protein 14C)
- TMEM40 (transmembrane protein 40)
- TNPO2 (transportin 2)
- TP73 (tumor protein p73)
- TPM4 (tropomyosin 4)
- TRAF3IP2 (TRAF3 interacting protein 2)
- TRAK2 (trafficking kinesin protein 2)
- TSPAN14 (tetraspanin 14)
- TSPAN15 (tetraspanin 15)
- TSPAN5 (tetraspanin 5)
- TTC39A (tetratricopeptide repeat domain 39A)
- TTL (tubulin tyrosine ligase)
- TTYH3 (tweety family member 3)
- TUBAL3 (tubulin alpha like 3)
- UFC1 (ubiquitin-fold modifier conjugating enzyme 1)
- UVRAG (UV radiation resistance associated)
- VIM (vimentin)
- VPS54 (VPS54 subunit of GARP complex)
- WDR20 (WD repeat domain 20)
- WSB1 (WD repeat and SOCS box containing 1)
- WWOX (WW domain containing oxidoreductase)
- YIF1A (Yip1 interacting factor homolog A, membrane trafficking protein)
- ZBTB41 (zinc finger and BTB domain containing 41)
- ZFHX4 (zinc finger homeobox 4)
- ZNF174 (zinc finger protein 174)
- ZNF35 (zinc finger protein 35)
- ZNRF2 (zinc and ring finger 2)

Gene list: Prinomastat
